CPC011 PC3 24H-isoquercitrin-10.0
Homo sapiens, Enrichr library LINCS L1000 Chem Pert

Set type: genes differentially expressed after treatment with a drug or compound
Resource: https://clue.io/

Up-regulated or higher (145):
ARID4B, KIR2DS5, CACYBP, ABL1, VWA7, NKAPD1, EIF3M, CEP72, CILP, GHR, HLF, ASIC2, CCHCR1, SLC27A3, CAV2, BIRC2, CRIPT, CDC14A, ATG9A, ENSA, TMEM230, ARHGAP19, HLTF, FLJ42627, ARID5B,
BLTP1, PHKB, CLU, EPPK1, PPIL2, ADGRE5, CDC25B, MPIG6B, CNOT6, IFT122, ARHGEF15, APOE, CEP76, COL1A1, CDKN2D, EAF2, CAPN9, ARHGAP28, ITCH, BTD, MPC2, JMJD7, PTGDR, CDC14B, MIA2,
CDH6, JPT2, CLCN7, ACVR1, RENBP, CREB3L1, DPP3, GADD45B, RNMT, AKT1, LAMB4, ADAMTS8, APOA1, ASAP2, APC2, APEH, NOLC1, STIMATE, ARHGAP26, H2BC8, FAIM, ALOX5AP, APMAP, XYLB, NOTCH1,
ADH5, DLGAP1, KBTBD2, GRN, BATF, NAXD, AURKA, CA12, KRT12, PTPRC, CIZ1, PLCE1, DPYSL4, PAX4, CEP68, CFAP45, ATP5F1D, APC, VAV3, DERA, ESD, HNRNPAB, CASP10, CHRDL1, KCNMA1,
CPD, RAP1GAP, ASPH, CLTA, CBFA2T2, CENPS, CST8, ASMTL, DOCK6, ENPP1, GMNN, DCAF11, DNAJC6, GTF2H3, DRD1, ARHGAP22, CD300A, PLEKHH3, CLPX, AP1M2, RASGRF1, TAF1A, RAD50, EP400, DLGAP4,
HTR5A, LDAH, ZWILCH, DNAI2, RETREG2, AKR1B1, NRSN2, GPR12, GTF2F2, SGF29, HNRNPH2, IL21R, GOSR1, NOSIP, CDC20, HEBP1, ICAM2, ATXN10, DSG2, AASS

Down-regulated or lower (32):
- NRAS (NRAS proto-oncogene, GTPase)
- EID1 (EP300 interacting inhibitor of differentiation 1)
- NFIB (nuclear factor I B)
- GABBR1 (gamma-aminobutyric acid type B receptor subunit 1)
- NCK2 (NCK adaptor protein 2)
- PRR15L (proline rich 15 like)
- PDE4DIP (phosphodiesterase 4D interacting protein)
- DHX32 (DEAH-box helicase 32 (putative))
- ZNF83 (zinc finger protein 83)
- BBS4 (Bardet-Biedl syndrome 4)
- AURKA (aurora kinase A)
- CD7 (CD7 molecule)
- IPO13 (importin 13)
- ZNF821 (zinc finger protein 821)
- IL6ST (interleukin 6 cytokine family signal transducer)
- CCNC (cyclin C)
- RASA1 (RAS p21 protein activator 1)
- ZNF783 (zinc finger protein 783)
- GNA15 (G protein subunit alpha 15)
- VPS51 (VPS51 subunit of GARP complex)
- BMP7 (bone morphogenetic protein 7)
- LPGAT1 (lysophosphatidylglycerol acyltransferase 1)
- IL16 (interleukin 16)
- ADAM22 (ADAM metallopeptidase domain 22)
- ZNHIT6 (zinc finger HIT-type containing 6)
- PHC1 (polyhomeotic homolog 1)
- ELAVL1 (ELAV like RNA binding protein 1)
- CLEC1B (C-type lectin domain family 1 member B)
- ALDOA (aldolase, fructose-bisphosphate A)
- ADRA1A (adrenoceptor alpha 1A)
- ZNHIT3 (zinc finger HIT-type containing 3)
- ZNHIT2 (zinc finger HIT-type containing 2)
